Gene list: Pibenzimol
Species: Homo sapiens
Database: Enrichr library LINCS L1000 Chem Pert Consensus Sigs
Set type: genes differentially expressed after treatment with a drug or compound
Resource: https://maayanlab.cloud/sigcom-lincs/#/Download

Up-regulated or higher (245):
CCNE1 LRIG1 CD36 JAG1 NAB1 SLC26A2 CSGALNACT1 SCG5 AKR1B10 MLLT11 ARG1 CPS1 TGFBI L1CAM CLDN1 MT1F IL6 PEMT BMP2 CYBRD1 LGR5 PNPLA2 CUTA CLDN3 CXCL3
ZSCAN18 PITPNC1 PIK3CB CXCL1 ARNT2 TSPAN8 KLHL21 SMAD1 S100A7 DCLRE1C APMAP CYP26B1 CDCA4 CAV1 TCL1A SI GSE1 CELSR2 GALNT7 NEUROD1 TBC1D4 CHGA PLPP3 STEAP1 GPI
TLE2 CKB EIF2B1 KLF5 ACADVL CYP2E1 AKR1C3 PAX5 LRPPRC KAZN ST18 SRPX SH3BGRL SNAI2 AKR1C2 SOX9 BEX4 PXN AKR1C1 PHF10 NSUN5 CYP11B2 FZD5 ARMCX2 FST
FUT9 HSD17B2 TRAF3 MARCKS CCNB1 QPCT FXYD3 MT1X STC1 SLC38A2 MAPKAPK3 IGFBP5 DEFA4 TPCN1 TJP2 TSPAN13 CDCP1 LGR4 KRT17 SOD2 ID1 ZFP36L2 TAP1 DNAJA3 AOX1
HNRNPH3 PLBD1 SEMA3C NKX2-2 HACD1 S100P SCGB1D2 IRF1 FBXO21 IARS2 MAN1C1 MAN2A1 HBB MICAL2 DSP PHF11 KANK1 MRPL57 CHN2 RNF167 CHAC1 INSM1 UCP2 WNT5A FOXO1
NCKAP1 STAT1 BID YIF1A PSMB9 HMGA1 POLG2 SLC23A2 CYB5R1 AMDHD2 CA2 YME1L1 GINS1 IRS2 CFB LIPG CHMP6 EDEM1 ERMP1 TG APBB2 KCNK3 ZMYM2 SLPI LEF1
TKTL1 PHACTR2 TRIB2 TIMM9 TIAM1 ZIC1 MT1M CACNA1A CHI3L2 PCDH9 CLGN TBX3 SLC38A1 PCLO SMARCA1 COL15A1 ID4 CLIC3 SERPINB7 DYNC1H1 CPVL DLX2 RND3 COQ8A PI3
CD40 SLC19A2 BACH2 IRS1 KYNU CHGB LTF PCK1 TMEM147 PCNA FLG PURA MT1H CADPS2 HMGCS2 SGCE S100A8 TM9SF3 PER3 CPE NEFH GNA11 PFKP KYAT3 CXCL9
MYO1D VLDLR POU2AF1 SLC7A1 RRS1 CSNK2B PKP4 ALDH2 CDKN1C TM7SF2 KRT7 GPX3 SCUBE2 SLC26A3 ZBED5 MT1G SERINC5 AKR1B1 ST6GALNAC2 SH3BP4 RERE G0S2 MAF PDZRN3 PEG10
GJA1 KCNH2 EPB41L4B MICU2 PUS7 VEGFC NUAK1 ANKRD27 ABCC4 PEBP1 SLC39A14 RAI2 SST OLFM4 PNMA1 S100A9 ALDH5A1 CEBPB PPL ADH1B

Down-regulated or lower (246):
ALOX5AP, CYB5R2, ACKR3, GABRB1, ANXA6, PDE4B, KRT13, DPY19L1, HPGD, NRIP3, MFAP2, CASP10, RPS4Y1, ACTA2, COX7A2, CPM, RPL26, TAGLN2, TMOD3, C1QA, FOXF1, CX3CR1, CRIP1, CSRP2, UNC13B,
ZBTB20, PELI1, NETO2, LAIR1, DKK1, TCN1, LYPLA1, RSL24D1, PLCB1, SAMSN1, RPS27L, SULF1, NPR3, VWF, LY6E, PLAC8, CASP4, RNF11, RAB8B, COL4A2, KIF20A, TMEM14A, TTF1, FPR3, HIP1,
YIPF5, CASP1, TPM4, TRIM5, PPP2R2B, PLS3, TSC22D3, FBP1, LSM5, SCYL2, DRAM1, BIN1, XAF1, PRPF4, PCTP, AP1S1, EFEMP1, MYLK, ANO3, IRX5, HSPA8, STS, MSR1, KLF2, PTPRO,
PRODH, IGFBP4, RNASE1, MEIS2, SLC17A3, KIAA0753, PHLDA1, COL9A3, GPC5, FSCN1, CD69, SFTPA2, VSIG4, IFIT3, PPP1R3C, CAVIN3, KLF6, IFITM3, COL5A1, GUCY1B1, C5AR1, SLC47A1, CFI, CA12, ADD3,
DAB2, RGS4, FLT3, ANXA2, SLC15A2, HCLS1, HS3ST1, THBS1, C1QB, SRPX2, FAR2, LPL, TXN, WIF1, EYA1, CD53, E2F2, RGL1, ALDH1A1, RNASE6, TPBG, NAT1, PMM2, CYFIP1, TOB1,
DEFB1, GUCY1A1, LGALS1, BSG, SLC39A8, GPR183, ACTG2, SLC2A5, TANK, SYNM, C3AR1, SELENOW, CYTIP, GLUL, MS4A6A, ELOB, HMGN3, MAOB, SERPINH1, THBS2, GIMAP4, UGCG, ITGAM, CLEC2B, S100A10,
TMSB15A, ENC1, NR2F2, ETNPPL, NRGN, NHERF1, F2R, SPINK2, TLR4, OSTF1, SAMHD1, ANO1, DPEP1, CLDN10, DOCK4, BBOX1, U2AF1, PFDN4, SLC39A6, CLDND1, RAB11A, MTUS1, BGN, ECM1, SUMO3,
HOPX, FLI1, LRRC36, UBE2H, ATP5F1E, MGP, IL17RB, CYP4B1, UBE2B, FEM1C, NES, SNRPE, MS4A4A, ST3GAL6, SUB1, ALCAM, GRK5, BHMT, EPB41L1, EEF1A2, GTPBP8, RCBTB2, HOXC6, SPIN1, PLPPR4,
KRT18, IFI6, USP8, UQCRB, MYO6, TBX2, LTA4H, ARPP19, OLR1, R3HDM4, HERPUD1, RHOB, RBM34, PDZD2, FCGR2A, SPATS2L, CXCL14, MCL1, CD99, TLR2, BPIFA1, MCTP1, APOBEC3G, ADORA2B, RTP4,
ANXA4, NAPG, ZW10, HOXC10, CD163, SRC, PCLAF, JPT1, NID1, DAPK1, COXFA4L2, RAPGEF5, FLNA, TREM1, SNX10, GGCT, IFI44, PFKL, LGALS9, UGDH, PPT1
